Organism: Mus musculus (genes given as human orthologs)
Source: Harmonizome dataset GEO Signatures of Differentially Expressed Genes for Gene Perturbations
Set type: gene perturbation
Association: gene-gene associations by differential expression of gene A following perturbation of gene B
Measurement: gene expression by microarray

Increased expression (224):
LGALS3BP, TMEM176B, VEZT, CXCR6, DHRS4, LHX1, GKN2, SMPDL3B, DLL4, IER3, BTG2, MRPS10, ANKRD2, ANKRD33B, DNAJC15, PFN1, SEC61A2, ABTB3, TDRP, SLC26A11, ID2, XRN1, ENPEP, NAP1L5, ASIC1,
ZC4H2, DDIT4, EEIG2, APOBEC2, MRPL35, FCRL1, FGFBP3, CCT2, RASA3, IFITM3, LTK, PIM2, NF1, PAWR, NUDT8, ELK4, NEK11, TYW2, KCNMB4, NOP58, INCENP, COG6, IFITM5, TTC4, IFT20,
SORL1, NSG2, POU2AF1, CLEC4D, TMIGD1, SEMA4F, SMYD2, EMP1, GPR26, LMO4, NFAM1, SUN3, PILRB, PDE7A, NUPR2, TBX21, F2RL2, CPLX3, KLF2, MSR1, IL21, SLC31A2, EMB, LCN2, DDO,
CD40LG, TET3, CTXN1, EVI2B, SIDT1, TSPAN14, RAP1GAP2, TLE5, DENND2D, ESAM, ELP4, KLRD1, IFITM2, PDE3B, OSBPL1A, APBB2, RFLNB, MIDN, PDXDC1, LMLN, CBX2, EEIG1, CD9, SLC35D4, CCDC183,
PLBD1, GXYLT2, GJB1, OSMR, OAS3, PDE5A, DAP, CDH1, LTV1, THAP7, TGFBR3, ACAT2, HCST, SAP30, AP4E1, RNF220, ZNF473, OMG, FPR2, CITED2, ABHD15, SOSTDC1, SLAMF7, XDH, RHBDD1,
SF3A3, TMEM60, GPR171, ITGA9, FBXL17, ATP8B4, IGFBP4, SAMD10, PAIP2, S1PR1, COL18A1, CELSR3, SERPINF2, GOLM1, NME7, EHD3, TMEM126A, COL9A2, PLCG2, GATA4, HLF, FCHO1, CD96, SDC3, APOE,
CIB3, DRAP1, IFNG, MTERF2, MCTP2, TSPYL4, ZC3H18, AZIN2, TMEM176A, IL4, OXT, ZBTB16, PDGFC, BBOF1, LIPA, ACVR2B, STK26, CARD10, IL2, LGALS3, THEMIS, PRSS12, TMEM120B, OVGP1, MRPL47,
TMEM87A, APPL2, FLNA, GGT1, MPZ, PRSS16, ARGLU1, ALLC, PLEKHO1, GAB3, FRMD8, TCEAL1, SEMA4A, VARS2, CLEC7A, NQO2, GZMK, ROBO3, EEFSEC, ZNF551, ADRA1B, ACP7, TRNP1, NUDT22, ZMYND10,
HOXC10, ATOH7, TEAD3, IL17A, CD7, SLC30A4, GSTM2, CASQ1, CDKN1B, CDKL3, PSTPIP1, PLIN3, WDR36, MRM2, PLEKHF1, GET3, DENND4C, ST8SIA1, IQGAP2, PKLR, PXMP2, TNFSF8, IL17RE, EVI2A

Decreased expression (249):
AARS2 ACTR6 ADAMTS6 AHRR ALCAM ALOX15B ANKS1A ANO8 ANTXR2 APLF APOL2 ARF5 ARK2C ARL5A ASTL ATF7 ATP6V0D2 AVPR1B BBS4 BCAM BMP5 BNIP3 CA14 CCDC33 CCL1
CCRL2 CCS CD207 CD6 CD72 CD81 CD83 CD99L2 CDC23 CDCP1 CDH16 CDK10 CERK CHAT CHCHD10 CHDH CLDN4 CLEC4G CLTC CNKSR3 CNNM4 CNRIP1 CORO2A CPNE2 CPS1
CPVL CSRP2 CTLA4 CWC22 CWF19L1 CXCL3 DDX43 DENND4A DEPDC1 DHRS13 DHRSX DLGAP3 DNAH7 DUSP28 DUSP4 E2F4 EBI3 EGF EGR4 ENO2 EPCAM EPHX1 EPS8L1 EPS8L3 EVX2
F11R F2RL3 FAH FAM120A FAM131C FAM174B FAM20C FAM222A FAM76B FAM81A FBXL4 FLT3 FOXP3 FRMD5 FSTL3 FXYD1 GALR3 GBP3 GBP4 GCNT1 GDF2 GDPD5 GIPC3 GMDS GPLD1
GPR83 GSC2 HAVCR2 HCFC1R1 HGFAC HLX HNRNPC HRAS HSPB8 ICAM1 IFT80 IKZF2 IKZF4 IL10 IL17B IL17RB IL1R2 IL2RA IL33R INSC IQCF1 IRF8 IRX6 ITGAE ITGB8
ITIH1 ITIH5 KBTBD13 KCNG2 KCNK4 KCNK6 KHDRBS1 KIFC2 KLC2 KLHL1 KLRG1 KY LAPTM4B LARGE1 LCLAT1 LIM2 LOC101928991 LPIN1 LRRC26 LYSMD4 MATN2 MGAT4B MGMT MIOX MOK
MYB MYF6 MYO10 MYO1H MYO3B NAPRT NCCRP1 NCMAP NEB NRP1 NUCB2 NUDT19 NUDT6 NUP210L OASL OAZ1 OR51B4 P3H4 PAPLN PATL2 PDCD1LG2 PDGFA PDZK1IP1 PENK PHC1
PHLPP1 PHOX2A PIGV PIGY PIK3R3 PLCB3 PLS3 PLXND1 PNKD PON3 PPY PRDM1 PRORP PSME4 RAPH1 RASSF9 RCN2 REC8 RRAGD RTN1 SCARA5 SCIN SDC4 SEBOX SELL
SESN1 SH2D5 SLC22A2 SLC24A3 SLC45A2 SLC47A1 SLC4A3 SLC7A5 SLC8A2 SLX4 SNAI2 SNX9 SPATS2 SPIB SRPX2 SSC5D STX5 SWAP70 TAF4 TENT5A TLCD5 TLX2 TMBIM1 TMEM102 TMEM121
TMEM179 TMEM200C TMEM51 TNFRSF18 TNFRSF4 TNFRSF9 TNN TPRN TRAF2 TRIM16 TRIP10 TRIQK TTLL3 VEGFC WNT1 YWHAE ZDHHC1 ZDHHC11 ZDHHC16 ZDHHC23 ZFYVE9 ZNF408 ZNF580 ZNRF4

Gene list: FOXP3_ABLATION_GDS2525_64_mouse_mature regulatory T cells (Treg)
Study: GDS2525
Link: http://www.ncbi.nlm.nih.gov/geo/query/acc.cgi?acc=GDS2525
